Organism: Homo sapiens
Source: Enrichr library RNAseq Automatic GEO Signatures Human
Set type: genes differentially expressed between conditions of a GEO RNA-seq study

Up-regulated or higher (250):
ABCB7, AC007325.2, AC012078.2, ACAT2, ACSS2, ACTA2, ADAMTS8, ADCK2, ADRA1B, AIF1L, AKAP3, AKNA, AL513122.1, ALDH1L1, ANAPC15, ANK1, ANKRD45, ANXA3, ARFGEF3, ARHGAP30, ARHGEF16, ARHGEF35, ARHGEF4, ARMCX5, ARMH4,
ATP6V1C2, BACE1, BAIAP2L1, BARX2, BEND7, BIK, C1orf116, C1orf226, CA10, CA2, CAMK2B, CAMSAP3, CASP2, CCDC120, CD70, CDC14B, CDC27P1, CDH4, CENATAC, CENPI, CGN, CKMT1A, CKMT1B, CLIC5, COBL,
COPA, CR2, CREG1, CST5, CTAGE8, CTNNBIP1, CUX2, CYP51A1, DHCR7, DHTKD1, DLGAP3, DNAH12, DNM3, DSCAML1, EGFL7, EHMT2, EI24, EIF2AK1, EPB41L3, EPCAM, EPHA8, ERBB4, ETNK2, FAM171A1, FAT3,
FBXO25, FDFT1, FDPS, FEZ1, FGD4, FGFBP1, FSCN1, FUCA1, FZD10, GLE1, GSTK1, GTPBP6, HCFC1R1, HCN4, HEPHL1, HMMR, HNRNPH2, HS3ST4, HSD17B7, HSD17B7P2, IFIH1, IGSF8, IGSF9, IL20RA, IQCE,
KLHL20, KRT8, KRTAP3-1, KSR2, LAMA3, LAMP3, LGR5, LHX2, LINGO1, LLGL2, LMNA, MAB21L4, MAEL, MAGEE1, MAL2, MAMDC2, MAOB, MAP7, MAPK8IP2, MCM10, MEF2C, MFSD6, MGAT4A, MGAT5, MGAT5B,
MISP, MKRN1, MMP15, MOB3B, MPZL1, MPZL2, MPZL3, MRPL48, MTCL1, MUC3A, MYL2, MYO1D, NADSYN1, NBPF11, NBPF12, NCSTN, NECTIN1, NELL2, NKD2, NLRX1, NMT2, NSG1, NWD1, PCDHGB5, PCLO,
PCYOX1, PDE6D, PDGFB, PDLIM1, PIGZ, PIP4K2C, PKP2, PKP3, PLCD3, POLB, PPP1R14C, PPP1R1A, PPP1R35, PPP2R3B, PRKACB, PTCHD4, PTPN5, PTPRC, PTPRU, RAB17, RAPGEF5, RASGRP1, RASSF7, REEP1, RIMKLA,
RNF26, RP11-156P1.2, RP11-229A12.2, RP11-717K11.2, RP11-745O10.4, RP11-96O20.4, RPL10P15, RPL36A, RUMY1, RUSC1, S100A11, SACK1H, SC5D, SCEL, SCN4B, SDK2, SERINC2, SEZ6L, SF3A2, SFRP1, SH2D3A, SH3GLB2, SHANK2, SHISA6, SIDT2,
SIK3, SLC1A1, SLC24A4, SLC27A2, SLC29A2, SLC2A8, SLC37A1, SLC37A4, SLC44A5, SNAP91, SORL1, SRGAP3, SSR2, ST6GALNAC1, ST6GALNAC5, STARD10, STRBP, STXBP2, SYN2, SYTL4, TBC1D5, TEX15, THEM6, TINAGL1, TM4SF18,
TMEM132C, TMEM163, TMEM170B, TMEM184A, TMEM229B, TMEM25, TMEM92, TNFSF12, TRBC2, TRIM24, TSPAN11, TSPAN6, TTC12, TTC3P1, UBASH3B, UBE4A, ULK4P2, UNC13D, VAMP8, VPS28, WNK2, WNT10A, XKR7, ZBTB44, ZDHHC12

Down-regulated or lower (250):
TIFA, H2AZ1, PSAT1, MAGEA2, RECQL, SSC5D, ANKRD50, MT-CO3, VGF, UBE2D3, KCNK3, G3BP2, AL022397.1, SH3BP5L, NLRP2, MLH3, YTHDC1, RGPD2, MTRNR2L1, NPR2, MT-ATP8, CNN1, FOXRED2, PCK2, KIF5B,
CDHR1, EIF4E, TUBA4A, CYP4F11, TSPAN5, CNTN1, RP11-552F3.12, ANKRD17, TRIM9, PPP1R3C, CSPG4, NNMT, AHCTF1, RPL13AP5, MTATP6P1, NLRP4, IGFL2, RWDD4, CD27, CLCN3, BST2, FOXD1, AEBP1, KLHL8, AOC3,
OSTC, FUT8, MTRNR2L12, FKBP9, KCNC3, SGPP1, DNAJB5, NAP1L5, H2AC6, MINDY4, SELENBP1, MLLT10, H4C8, DDR2, DNAJB14, CAMK2D, NAV2, MOB1B, KRT75, HNMT, FBXO39, VAMP5, AFF1, DPEP2, HOXB2,
CBX6, TNC, UBE2K, FAM90A12, DAGLA, MT-ND6, QPRT, RGS4, GPAT2, GALNT4, SLC3A2, MT-ND5, PGF, GAGE2E, H2BC5, MAGEA3, MTRNR2L4, PLCB2, HBEGF, MAP3K7CL, FUZ, NDUFC1, F2RL2, MGAT2, NUDT9,
SMPD4P1, CCNY, CLEC18C, INPP4B, MICAL2, HERPUD1, CTB-60B18.10, ANK2, SGMS2, EHD2, RP11-320L11.2, RP11-219A15.1, PLOD2, DHRS2, ECM2, COX20, GLMP, RP11-545J16.1, JPH4, PTPN13, COMMD3, CEP170, IGFBP4, SERTAD1, FUT1,
BTBD1, MFAP5, GTSF1, SLC9A3P2, ALDH1L2, BMPR1B, SLC7A11, PCDHB17P, TBC1D3K, NCOR1P3, ZNF595, PLPPR2, P2RX6, RPL36AL, ALPK1, GRSF1, CT45A1, RUNX3, ARHGAP24, MTPAP, RAB39B, RASL10B, PARD3, NRP1, DUSP2,
DCK, SMYD3, BCHE, ARHGEF6, GTF2H2C, PRORP, IL2RB, SULT1A1, AC011043.1, SH2B3, LRFN5, EMILIN1, MFSD8, CENPC, MTRNR2L6, TCN2, RPL10L, RHOJ, WAPL, PLEKHG4, ARHGAP21, IFITM2, MAGEA4, RP11-453E17.3, ADAMTS3,
PNN, TPH2, SARDH, PIP4K2A, PRTFDC1, CDKN2B, RFX8, LAMC3, FKRP, NLRP5, AURKC, OTUD4, LAMTOR3, ZEB1, RPS26P6, CNIH1, AOC2, MRPS6, SERPINB9, MTRNR2L8, PDGFC, CISD2, MTND2P28, RFPL4AL1, GNGT2,
MT-ND3, KIAA0930, F3, PHETA2, EXOC3L2, PNCK, TRIM16L, AC017081.1, GUCY1B1, NQO1, FHOD3, AC017081.3, MXRA8, MT-ATP6, EMP1, MAP1A, SPRY4, S100A6, HEATR5A, UBA6, MMP16, KLB, RFPL4A, THNSL1, OASL,
PCDHGC5, HECTD2, TMEM200A, MCF2, ITGB1, AP1AR, H2BC4, CREB3L1, POLE2, IL11, MTRNR2L11, IFI44, KLK2, PAGE2B, C19orf12, GAGE12J, HLA-DPA1, BCAT1, TRAPPC6B, FTL, PHLDA2, CTH, SLC6A12, RP11-25D10.2, AC008268.2

Gene set: Ezhip Constrains Repressive Germ GSE130229 2
Study: GSE130229
